# BRD-K92571446_WZ-3105_BT20_24_h_0.12_um

Organism: Homo sapiens
Source: Harmonizome dataset LINCS L1000 CMAP Signatures of Differentially Expressed Genes for Small Molecules
Set type: small molecule perturbation
Association: gene-small molecule associations by differential expression of gene following small molecule perturbation
Measurement: gene expression by L1000 assay

Increased expression (93):
1060P11.3 A2M AKAP12 AQP9 ARG1 ATP6V0B ATP6V0E2 BAG3 BCAT1 BCL6 CADM1 CCL19 CD74 CHI3L1 CLU COL6A3 CPE CSRP2 CST3 CSTA CTSL CTTN CXCL2 CXCL3 CXCL8
DEFB1 DUSP2 EGR1 EGR3 ENC1 ENPP2 ESR1 ETNPPL EZH2 FASTKD5 FERMT2 FGFR1 FUCA1 G0S2 GMPR GPNMB H1-2 H2BC12 H2BC12L H2BC5 H2BC7 H2BC8 H2BC9 HLA-DPB1 HSPA1A
IER3 IGF1 IGFBP3 IL1R1 IL1RN IL6 ITPR1 MAFB MAN2B1 MMP9 MT1X MYH11 MYLK NR3C1 NUAK1 PCBP2 PCLO PITPNC1 PLA2G7 PMAIP1 PTGDS PTN RDH11 RPS4Y1 SDC2
SELENOP SERPINF1 SERPINI1 SFN SH3BGRL SKP1 SPARCL1 STC1 STK17A STK39 TCF4 TFPI TMSB15A TMT1A TPSAB1 TSC22D3 WT1 ZNF423

Decreased expression (75):
- ADGRG6 (adhesion G protein-coupled receptor G6)
- ALCAM (activated leukocyte cell adhesion molecule)
- ALOX5 (arachidonate 5-lipoxygenase)
- AMIGO2 (adhesion molecule with Ig like domain 2)
- ANXA3 (annexin A3)
- ARFIP2 (ARF interacting protein 2)
- BASP1 (brain abundant membrane attached signal protein 1)
- BEX3 (brain expressed X-linked 3)
- CASP8AP2 (caspase 8 associated protein 2)
- CAV2 (caveolin 2)
- CCND2 (cyclin D2)
- CD24 (CD24 molecule)
- CDC25B (cell division cycle 25B)
- COA3 (cytochrome c oxidase assembly factor 3)
- CXCL11 (C-X-C motif chemokine ligand 11)
- EFEMP1 (EGF-like fibulin extracellular matrix protein 1)
- EFNA1 (ephrin A1)
- EIF2AK2 (eukaryotic translation initiation factor 2 alpha kinase 2)
- ERBB2 (erb-b2 receptor tyrosine kinase 2)
- FAM30A (family with sequence similarity 30 member A)
- FGFR4 (fibroblast growth factor receptor 4)
- FNDC3B (fibronectin type III domain containing 3B)
- GABRP (gamma-aminobutyric acid type A receptor subunit pi)
- GOLGA8A (golgin A8 family member A)
- IFI44L (interferon induced protein 44 like)
- INAVA (innate immunity activator)
- KDELR3 (KDEL endoplasmic reticulum protein retention receptor 3)
- KRT7 (keratin 7)
- LAPTM4B (lysosomal protein transmembrane 4 beta)
- LGALS3BP (galectin 3 binding protein)
- MANSC1 (MANSC domain containing 1)
- MAPK13 (mitogen-activated protein kinase 13)
- MRPL12 (mitochondrial ribosomal protein L12)
- MRPS16 (mitochondrial ribosomal protein S16)
- MYBPC1 (myosin binding protein C1)
- N4BP2L2 (NEDD4 binding protein 2 like 2)
- NEB (nebulin)
- NFIB (nuclear factor I B)
- NMI (N-myc and STAT interactor)
- NT5E (5'-nucleotidase ecto)
- OBSL1 (obscurin like cytoskeletal adaptor 1)
- PDZRN3 (PDZ domain containing ring finger 3)
- PIP4K2B (phosphatidylinositol-5-phosphate 4-kinase type 2 beta)
- PLAC8 (placenta associated 8)
- PLCB4 (phospholipase C beta 4)
- PLPP2 (phospholipid phosphatase 2)
- PLXNC1 (plexin C1)
- PNMA2 (PNMA family member 2)
- POLR2I (RNA polymerase II subunit I)
- PRMT1 (protein arginine methyltransferase 1)
- PROM1 (prominin 1)
- PTP4A1 (protein tyrosine phosphatase 4A1)
- RARRES1 (retinoic acid receptor responder 1)
- SEL1L3 (SEL1L family member 3)
- SF3B3 (splicing factor 3b subunit 3)
- SLC16A3 (solute carrier family 16 member 3)
- SLC5A6 (solute carrier family 5 member 6)
- SLC7A1 (solute carrier family 7 member 1)
- SLPI (secretory leukocyte peptidase inhibitor)
- STAT1 (signal transducer and activator of transcription 1)
- SVIL (supervillin)
- TES (testin LIM domain protein)
- TIMM9 (translocase of inner mitochondrial membrane 9)
- TLCD3A (TLC domain containing 3A)
- TNS3 (tensin 3)
- TOX3 (TOX high mobility group box family member 3)
- TP53 (tumor protein p53)
- TPD52L1 (TPD52 like 1)
- TPM1 (tropomyosin 1)
- TRIM14 (tripartite motif containing 14)
- TRIM16 (tripartite motif containing 16)
- TRIP6 (thyroid hormone receptor interactor 6)
- TSPAN8 (tetraspanin 8)
- TTN (titin)
- VCAN (versican)
